BRD-K53501402_-666_MCF7_24.0_h_10.0_um
Homo sapiens, Harmonizome dataset LINCS L1000 CMAP Signatures of Differentially Expressed Genes for Small Molecules

Set type: small molecule perturbation
Association: gene-small molecule associations by differential expression of gene following small molecule perturbation
Measurement: gene expression by L1000 assay

Increased expression (22):
- F13A1 (coagulation factor XIII A chain)
- PLAU (plasminogen activator, urokinase)
- RNF128 (ring finger protein 128)
- RNASE1 (ribonuclease A family member 1, pancreatic)
- SPARC (secreted protein acidic and cysteine rich)
- 1060P11.3
- SAT1 (spermidine/spermine N1-acetyltransferase 1)
- BAX (BCL2 associated X, apoptosis regulator)
- RAMP1 (receptor activity modifying protein 1)
- FCGBP (Fc gamma binding protein)
- TSC22D1 (TSC22 domain family member 1)
- CD163 (CD163 molecule)
- SESN1 (sestrin 1)
- SRPX (sushi repeat containing protein X-linked)
- GADD45A (growth arrest and DNA damage inducible alpha)
- H2BC21 (H2B clustered histone 21)
- MAOA (monoamine oxidase A)
- SLC67A1 (solute carrier family 67 member 1)
- PDLIM4 (PDZ and LIM domain 4)
- DDIT4 (DNA damage inducible transcript 4)
- TXNIP (thioredoxin interacting protein)
- MVP (major vault protein)

Decreased expression (41):
AKR1C1, ASPM, BIRC5, BUB1, CCNA2, CCNB2, CDKN3, CENPA, CENPN, CEP55, DLGAP5, GTSE1, HSPB8, KIF11, KIF14, KIF23, KIF2C, KPNA2, MSMB, NDC80, NEK2, NETO2, NPY, NUP98, OIP5,
OLFM1, PBK, PLK1, PRPF4, PSMG1, RHOBTB3, RRP1B, SLC7A1, SMS, SPAG5, SPC25, TCIM, TOP2A, TTK, UBE2C, USP1
